Set: CPC014 MCF7 6H-s1189-10.0
Species: Homo sapiens
Database: Enrichr library LINCS L1000 Chem Pert
Set type: genes differentially expressed after treatment with a drug or compound
Resource: https://clue.io/

Up-regulated or higher (17):
ABI2, ADAM28, CACYBP, CD40, CDC14B, CYP2R1, DOCK9, ENPP1, FHL1, KCNJ5, KLHL25, MLNR, NEMP1, NOTCH1, SYK, ZC3H7B, ZNF83

Down-regulated or lower (5):
IRF5 CDC6 HOXB8 CXCL2 FUBP1
